Organism: Mus musculus
Source: Enrichr library TF Perturbations Followed by Expression
Set type: genes differentially expressed after knockdown, knockout, mutation or overexpression of the named gene
Resource: http://www.ncbi.nlm.nih.gov/geo/

Up-regulated or higher (156):
Abcc1, Acaca, Acot2, Acta2, Actg2, Adamtsl5, Angptl2, Ankra2, Aplnr, Arl6ip5, Atp1b2, Atp2a3, B3galt2, B3gnt5, Bhlhe40, Bpifa1, Cap2, Casp12, Casq1, Cavin1, Ccdc85b, Ccn5, Ccnj, Cercam, Col4a5,
Colgalt1, Coq10b, Csrp1, Dapk2, Dbp, Dkk3, Dusp14, Echdc2, Eif4a1, Emb, Eml1, Entpd4, Hlf, Ephx1, Etfbkmt, Fabp5, Fam221b, Fam81a, Fgl2, Fhl1, Fibin, Fmo3, Fn1, Gabra3, Gbp3,
Gbp6, Ghrh, Gpat3, Gpsm2, Hey2, Higd1c, Hps5, Hspb7, Hyal1, Id4, Ifit3, Ifngr2, Igfbp2, Inmt, Itga8, Itih3, Itih4, Izumo4, Jph2, Kcnab1, Kcnh2, Kdelr1, Krt28, Laptm4a, Lingo1,
Lonrf1, Lratd1, Mettl24, Mog, Msrb3, Psap, Mthfd1l, Mustn1, Myb, Mylk2, Nabp1, Neat1, Net1, Nox4, Nr1d2, Optc, Orm1, Osr1, P2rx1, Pdgfc, Pecam1, Per2, Per3, Pfkfb3, Pfn1,
Phkg1, Pik3ip1, Pnisr, Pnldc1, Ppp1r12a, Ppp1r14a, Prickle3, Pus7, Rab5c, Rgs7bp, Rhobtb1, Rraga, Rsad2, S100a8, Scrn2, Sema3c, Serpini1, Sfrp2, Sgca, Sirt7, Slc44a2, Smad6, Smim5, Sost, Sparcl1,
Srebf1, Srsf5, Stard3, Stk32a, Sult6b1, Susd2, Sync, Synm, Sypl1, Tada2a, Taf15, Tapbp, Tcap, Tef, Thbs3, Tmem117, Tmem45b, Tmem47, Tmem86a, Tppp, Tppp3, Trappc3, Trarg1, Tspan2, Tspan4,
Tspan5, Ube2c, Vasp, Vwc2, Zcchc10, Zfp3

Down-regulated or lower (297):
Ablim3, Acsm3, Acta1, Actc1, Actn2, Acvr2a, Adamts15, Adamtsl2, Adi1, Adprhl1, Adtrp, Ago2, Agtr1a, AHSA2P, Akap12, Aldh16a1, Alox5ap, Ankrd1, Ankrd50, Arap1, Arhgef3, Asb11, Asns, Atf3, Bace2,
Bach2, Basp1, Bckdhb, Bcl3, Bex1, Bicc1, Bivm, Bmal1, Bmper, Btg2, C1qa, C1qc, C4b, Calml4, Casc3, Casq2, Cbfb, Cc2d1a, Ccl11, Ccn1, Cd163, Cd99, Cdc42ep2, Cdh11, Cdh2,
Cdkn2b, Cebpzos, Cerk, Chka, Chst14, Ckm, Ckmt2, Clec10a, Clock, Cmtm3, Cmya5, Cntn6, Colec11, Corin, Cox6a2, Cpxm2, Crybg3, Csf1r, Csrp3, Ctse, Dapk1, Dchs1, Dcun1d3, Ddit4, Dhrs7c,
Dio2, Dnajb1, Dnm3os, Dpep1, Dtx4, Dzank1, Edc3, Efemp1, Emc9, Emilin2, Enc1, Endou, Eno3, Epyc, Ereg, Errfi1, Fam124a, Fam174b, Fam20a, Fbf1, Fbln7, Fbp1, Ffar4, Fhl2, Fhod3,
Fiz1, Fos, Fxyd5, Fyn, Gadd45g, Gem, Gmpr, Gne, Gnpda1, Got1, Gpc2, Gpm6a, Gpr137, Gprasp2, Gprc5a, Gramd4, Grk5, Gtf2h2, Hand2, Hbegf, Homer1, Hopx, Hrc, Hspa1a, Hspa1b,
Hspa8, Hsph1, Icam1, Ifi211, Igfbp3, Igfbp4, Irf2, Itgb1bp2, Itgb8, Itm2a, Junb, Kcnb1, Kcp, Kdr, Klf2, Klf4, Krt10, Krt7, Lama2, Lamc3, Lancl3, Leo1, Lmo7, Lmod2, Lrp6,
Ly96, Lyve1, Map1a, Mb, Me3, Med21, Mex3b, Mex3d, Mfsd2a, Mims1, Mink1, Mlip, Mn1, Mpeg1, Mrc1, Mrps33, Mterf2, Mybpc3, Myh6, Myl2, Myl3, Myl7, Mylk3, Myo1d, Myo5c,
Myom2, Myrf, Myzap, Naa16, Naf1, Nap1l5, Ndufaf5, Ndufaf6, Nfil3, Nipsnap1, Noct, Noxo1, Npas2, Nppa, Nppb, Nr4a1, Nr4a2, Nubpl, Obscn, Ocel1, Ormdl2, Parp16, Pdk4, Pdpn, Penk,
Pgam2, Pigf, Pgm3, Phlda1, Phrf1, Pkp2, Plcxd3, Plekha8, Pln, Rbp7, Pon1, Popdc2, Ppara, Ppargc1a, Ppm1k, Ppp1r14c, Ppp1r1a, Ppp1r3d, Ppp2r3a, Prdm15, Prr13, Prrg3, Prxl2b, Ptgds, Rab4a,
Rad9a, Rasl11a, Rasl11b, Rassf6, Rbm15, Reep6, Retreg1, Rftn1, Rhou, Rnf128, Rnf152, RNU7-1, Robo4, Rpl3l, Rrp36, S100b, Sap30, Sars2, Scn7a, Sec23ip, Shisa3, Slc10a6, Slc25a34, Slc40a1, Slc45a3,
Slc47a1, Smpx, Smug1, Snapc1, Sned1, Snord47, Sntg2, Sorcs2, Spaca4, Spry1, Srl, Ssh2, Stard10, Stk10, Taf5, Tecrl, Tesk1, Thbd, Tmem170b, Tmem18, Tmem204, Tnnc1, Tnni3, Tnnt2, Tpd52l1,
Trim32, Trim63, Ttn, Tuba4a, Tuba8, Tusc2, Twist2, Txlnb, Tyrobp, Ubiad1, Ubtd2, Unc45b, Unc93b1, Vegfc, Vgll3, Xirp1, Yipf7, Zbed6, Zdhhc23, Zkscan17, Zmym1, ZNRD1ASP

Gene list: ESR2 KO MOUSE GSE9371 CREEDSID GENE 2431
Study: GSE9371
